Organism: Homo sapiens
Source: Harmonizome dataset Tahoe Therapeutics Tahoe 100M Perturbation Atlas
Set type: drug perturbation
Association: gene-drug perturbation associations by differential expression of gene following drug perturbation
Measurement: gene expression by RNA-seq

Increased expression (100):
MYH9, PALM2AKAP2, ABTB2, SAMD4A, MACF1, TNIP1, HDAC9, DSCAM, DYNC1H1, IMMP2L, PHLDB2, FLNA, SPTAN1, ZSWIM6, SMAD3, CRIM1, PPP1R15A, HSPA5, BRD2, CAPRIN2, ANXA1, NAP1L1, ABL2, SET, EEF2,
SDC4, LOC112694756, NFAT5, RALY, MSN, FLNB, TM4SF1, DCBLD2, HSPA8, MAP3K20, CPNE1, PPP6R3, YWHAG, TCF25, LMO7, HIVEP2, JARID2, EXT1, BIRC3, TLE4, OSMR, CDK12, TMF1, RAB10, PAFAH1B1,
BAZ1A, SEC16A, CSNK1A1, SPTBN1, PLEC, AREG, NONO, CALR, PRELID3B, STIP1, FXR1, NCEH1, CRY1, GPC5, CPSF6, TTC3, AKAP12, DGKD, DSPP, SMARCA5, SMURF2, CLIC4, SKP1, CAP1, BMP6,
PMM2, ANO6, FERMT2, RHEB, DNAJC5, BICD1, MYO9A, MDGA2, HYOU1, HOOK2, APLP2, CSNK1G1, SMC1A, TMED9, EIF4A1, DLGAP4, H1-0, CTNNBL1, METTL16, CDC42BPB, CDYL, LMNA, ROBO1, TMEM158, CAPN2

Decreased expression (100):
- VIM (vimentin)
- PLOD2 (procollagen-lysine,2-oxoglutarate 5-dioxygenase 2)
- UACA (uveal autoantigen with coiled-coil domains and ankyrin repeats)
- GAPDH (glyceraldehyde-3-phosphate dehydrogenase)
- NDRG1 (N-myc downstream regulated 1)
- ZMYND8 (zinc finger MYND-type containing 8)
- ZBTB20 (zinc finger and BTB domain containing 20)
- MT2A (metallothionein 2A)
- PKM (pyruvate kinase M1/2)
- ERO1A (endoplasmic reticulum oxidoreductase 1 alpha)
- IGF2 (insulin like growth factor 2)
- P4HA1 (prolyl 4-hydroxylase subunit alpha 1)
- RPL35A (ribosomal protein L35a)
- RAB7A (RAB7A, member RAS oncogene family)
- FTH1 (ferritin heavy chain 1)
- RPLP1 (ribosomal protein lateral stalk subunit P1)
- GBE1 (1,4-alpha-glucan branching enzyme 1)
- RBPJ (recombination signal binding protein for immunoglobulin kappa J region)
- EIF1 (eukaryotic translation initiation factor 1)
- DNER (delta/notch like EGF repeat containing)
- SLC25A37 (solute carrier family 25 member 37)
- ZNF292 (zinc finger protein 292)
- PDE4D (phosphodiesterase 4D)
- PFN1 (profilin 1)
- BHLHE40 (basic helix-loop-helix family member e40)
- PYGL (glycogen phosphorylase L)
- STK24 (serine/threonine kinase 24)
- USP34 (ubiquitin specific peptidase 34)
- RBM25 (RNA binding motif protein 25)
- RPL23 (ribosomal protein L23)
- RHOBTB3 (Rho related BTB domain containing 3)
- RB1CC1 (RB1 inducible coiled-coil 1)
- PGK1 (phosphoglycerate kinase 1)
- DDX17 (DEAD-box helicase 17)
- BMPR2 (bone morphogenetic protein receptor type 2)
- TBC1D5 (TBC1 domain family member 5)
- PNISR (PNN interacting serine and arginine rich protein)
- RPLP2 (ribosomal protein lateral stalk subunit P2)
- BBX (BBX high mobility group box domain containing)
- PTMA (prothymosin alpha)
- PHIP (PHIP subunit of CUL4-Ring ligase complex)
- NAV2 (neuron navigator 2)
- MTHFD1L (methylenetetrahydrofolate dehydrogenase (NADP+ dependent) 1 like)
- ARL15 (ARF like GTPase 15)
- SOS1 (SOS Ras/Rac guanine nucleotide exchange factor 1)
- BCAS3 (BCAS3 microtubule associated cell migration factor)
- IL1RAP (interleukin 1 receptor accessory protein)
- TANC2 (tetratricopeptide repeat, ankyrin repeat and coiled-coil containing 2)
- ACTR2 (actin related protein 2)
- ATG7 (autophagy related 7)
- CHD1 (chromodomain helicase DNA binding protein 1)
- AKT3 (AKT serine/threonine kinase 3)
- PRELID2 (PRELI domain containing 2)
- ERC2 (ELKS/RAB6-interacting/CAST family member 2)
- SERPINE1 (serpin family E member 1)
- CEP350 (centrosomal protein 350)
- RBM39 (RNA binding motif protein 39)
- FBXO11 (F-box protein 11)
- APOLD1 (apolipoprotein L domain containing 1)
- RAD51B (RAD51 paralog B)
- NCOR1 (nuclear receptor corepressor 1)
- SNX14 (sorting nexin 14)
- FER (FER tyrosine kinase)
- ATXN2 (ataxin 2)
- NEDD4 (NEDD4 E3 ubiquitin protein ligase)
- KTN1 (kinectin 1)
- SMC4 (structural maintenance of chromosomes 4)
- RBMS1 (RNA binding motif single stranded interacting protein 1)
- CNOT2 (CCR4-NOT transcription complex subunit 2)
- LRBA (LPS responsive beige-like anchor protein)
- NCOA6 (nuclear receptor coactivator 6)
- ZFP36L1 (ZFP36 like 1 zinc finger CCCH-type)
- CCDC14 (coiled-coil domain containing 14)
- MBNL2 (muscleblind like splicing regulator 2)
- ABL1 (ABL proto-oncogene 1, non-receptor tyrosine kinase)
- IGF2BP3 (insulin like growth factor 2 mRNA binding protein 3)
- TRA2A (transformer 2 alpha homolog)
- SLC2A3 (solute carrier family 2 member 3)
- MBD5 (methyl-CpG binding domain protein 5)
- ARHGEF28 (Rho guanine nucleotide exchange factor 28)
- SCD (stearoyl-CoA desaturase)
- SMARCC1 (SWI/SNF related BAF chromatin remodeling complex subunit C1)
- MAP4K4 (mitogen-activated protein kinase kinase kinase kinase 4)
- SPIDR (scaffold protein involved in DNA repair)
- ATP5F1E (ATP synthase F1 subunit epsilon)
- RPL12 (ribosomal protein L12)
- RSF1 (remodeling and spacing factor 1)
- GSK3B (glycogen synthase kinase 3 beta)
- UQCRB (ubiquinol-cytochrome c reductase binding protein)
- TMSB10 (thymosin beta 10)
- SERPINE2 (serpin family E member 2)
- PIAS1 (protein inhibitor of activated STAT 1)
- MON2 (MON2 regulator of endosome-to-Golgi trafficking)
- KIAA1671 (KIAA1671)
- ZFAND6 (zinc finger AN1-type containing 6)
- RDX (radixin)
- PPP1R12A (protein phosphatase 1 regulatory subunit 12A)
- SREK1 (splicing regulatory glutamic acid and lysine rich protein 1)
- PRKRIP1 (PRKR interacting protein 1)
- POTEF (POTE ankyrin domain family member F)

Set: Anethole trithione_SW 1271
Anethole trithione perturbation in SW 1271 cell line (Tahoe Therapeutics)
